Organism: Homo sapiens
Source: Enrichr library HDSigDB Human 2021
Set type: gene signatures collected for Huntington's disease research
Resource: https://www.hdinhd.org/

Genes (192):
PTAFR TMPRSS5 IMPA1 LRP8 FAM219A ZFYVE16 YBX1 BAALC ADAM11 ARPIN DLGAP4 TRIP10 PPP1R9B MARK3 GUK1 NOSTRIN GZF1 GPCPD1 ANKRD13B EFHD2 DGKZ BBC3 CASKIN1 CYP2C18 DTD1
VAMP2 CDV3 CRYBG3 SYNCRIP DCAF8 PRPF38A SIGLEC1 CLDN10 GABRB3 CASP12 ARHGEF2 MYO10 FAM76A ITPKA SOX14 TNC CNBP CDKL5 RPS6KA6 EXOSC7 NDE1 IMMT NKAIN3 NEK1 ARAP3
RPS6KA3 PMPCB PEX5L MCM3 HAL CTAGE9 CLN6 DDX24 LARP7 PCDH1 SREBF2 CTAGE15 ATP6V1G2 DOCK4 SIGLECL1 SERPINA3 MAP4K4 DNAJC1 TAF4 NAB2 CTAGE8 KSR1 TMPRSS11CP POT1 C2CD2L
SRSF3 CTAGE1 RSBN1L SPTLC1 CLINT1 HEXIM1 NT5DC3 PIN1 SIGLEC24P MPG HNRNPF MATN2 MAST3 SLC8A2 FERMT2 FHIP1B SCYL3 CTAGE6 CALU RGS14 NOS1 SNAP25 NUMBL CAMK2N1 NAV3
TMPRSS13 TTYH2 PHF23 HSP90B2P STXBP6 MIA2 CAMKV SEPTIN3 FAM107A SCNM1 PEX10 RHOJ HSPA1A ARHGAP39 KCNJ2 TXLNG TRERF1 TMEM70 DPP4 TNNC2 PHF11 ABI1 LRIG1 LXN BRMS1
INTU TPM1 CNKSR2 KHNYN PMCH LIMK1 DNM1L LRIF1 SPTBN2 HSP90B1 CROT SLC45A4 MRPS15 RPA2 NIN KIAA1217 RAC2 SLC7A14 DDX5 OSTM1 SOX15 PRC1 CLU HSPA1B EEF1D
GSTM5 MITD1 PLPPR4 SULT1E1 CTAGE4 CACNA1G TGS1 DDX17 RNF139 KIFC2 IQSEC2 SMIM1 NLRP1 CCDC187 GSTM1 CYP2C19 RPH3A RPP38 CCNB2 BRD7 SYT12 CLTA PIP4K2A SYNGAP1 COX7C
SLC25A34 HGSNAT ATP2B1 CCR1 RAB3IL1 MACO1 FRMPD3 TP53RK PMCHL1 CYP2C9 CBFB NRP2 DMAC1 PMCHL2 CLK2 NAB1 PAQR9

Set: Down-regulated Soluble Proteins In Hippocampus Of 12 Wk R6/2 Mice PXD004973
